Organism: Homo sapiens
Source: Enrichr library LINCS L1000 Chem Pert
Set type: genes differentially expressed after treatment with a drug or compound
Resource: https://clue.io/

Up-regulated or higher (149):
- ABCA4 (ATP binding cassette subfamily A member 4)
- ABHD2 (abhydrolase domain containing 2, acylglycerol lipase)
- ABI2 (abl interactor 2)
- ABI3BP (ABI family member 3 binding protein)
- ADCY2 (adenylate cyclase 2)
- ADH5 (alcohol dehydrogenase 5 (class III), chi polypeptide)
- AHNAK (AHNAK nucleoprotein)
- AIRIM (AFG2 interacting ribosome maturation factor)
- AKAP13 (A-kinase anchoring protein 13)
- AKIRIN2-AS1
- AKR1B1 (aldo-keto reductase family 1 member B)
- AKT1 (AKT serine/threonine kinase 1)
- ANKMY1 (ankyrin repeat and MYND domain containing 1)
- ANXA11 (annexin A11)
- APEH (acylaminoacyl-peptide hydrolase)
- APMAP (adipocyte plasma membrane associated protein)
- APOE (apolipoprotein E)
- ARHGAP19 (Rho GTPase activating protein 19)
- ARHGAP35 (Rho GTPase activating protein 35)
- ARHGEF15 (Rho guanine nucleotide exchange factor 15)
- ARHGEF3 (Rho guanine nucleotide exchange factor 3)
- ARID1A (AT-rich interaction domain 1A)
- ARIH2 (ariadne RBR E3 ubiquitin protein ligase 2)
- ASIC2 (acid sensing ion channel subunit 2)
- ASMTL (acetylserotonin O-methyltransferase like)
- ATP11A (ATPase phospholipid transporting 11A)
- ATP6V0A1 (ATPase H+ transporting V0 subunit a1)
- ATXN2L (ataxin 2 like)
- AVP (arginine vasopressin)
- BAP1 (BRCA1 associated deubiquitinase 1)
- BIRC2 (baculoviral IAP repeat containing 2)
- BTD (biotinidase)
- C11orf71 (chromosome 11 open reading frame 71)
- C2CD2L (C2CD2 like)
- CACNA1D (calcium voltage-gated channel subunit alpha1 D)
- CACNG4 (calcium voltage-gated channel auxiliary subunit gamma 4)
- CALM3 (calmodulin 3)
- CALU (calumenin)
- CAPN10 (calpain 10)
- CBLL1 (Cbl proto-oncogene like 1)
- CCDC59 (coiled-coil domain containing 59)
- CCL25 (C-C motif chemokine ligand 25)
- CD40 (CD40 molecule)
- CD93 (CD93 molecule)
- CDC25B (cell division cycle 25B)
- CDHR1 (cadherin related family member 1)
- CDKN2D (cyclin dependent kinase inhibitor 2D)
- CEP72 (centrosomal protein 72)
- CEP76 (centrosomal protein 76)
- CHMP1B (charged multivesicular body protein 1B)
- CHRNA9 (cholinergic receptor nicotinic alpha 9 subunit)
- CILP (cartilage intermediate layer protein)
- CMAS (cytidine monophosphate N-acetylneuraminic acid synthetase)
- CNPY2 (canopy FGF signaling regulator 2)
- CORO1A (coronin 1A)
- CPD (carboxypeptidase D)
- CTBP1 (C-terminal binding protein 1)
- CYP2R1 (cytochrome P450 family 2 subfamily R member 1)
- CYP4F11 (cytochrome P450 family 4 subfamily F member 11)
- DCN (decorin)
- DNAH3 (dynein axonemal heavy chain 3)
- DNAI2 (dynein axonemal intermediate chain 2)
- DST (dystonin)
- DTNA (dystrobrevin alpha)
- DYNC1LI1 (dynein cytoplasmic 1 light intermediate chain 1)
- EDEM3 (ER degradation enhancing alpha-mannosidase like protein 3)
- ERG (ETS transcription factor ERG)
- ERLIN1 (ER lipid raft associated 1)
- ESD (esterase D)
- ESR1 (estrogen receptor 1)
- ETHE1 (ETHE1 persulfide dioxygenase)
- EZH1 (enhancer of zeste 1 polycomb repressive complex 2 subunit)
- FBXO9 (F-box protein 9)
- FLJ42627 (uncharacterized LOC645644)
- FOSL2 (FOS like 2, AP-1 transcription factor subunit)
- GBE1 (1,4-alpha-glucan branching enzyme 1)
- GMFB (glia maturation factor beta)
- GOLGA1 (golgin A1)
- GPC4 (glypican 4)
- GRK6 (G protein-coupled receptor kinase 6)
- GTF2H3 (general transcription factor IIH subunit 3)
- HAVCR1 (hepatitis A virus cellular receptor 1)
- HEMK1 (HemK methyltransferase 1, mitochondrial release factors N(5)-glutamine)
- HIGD1B (HIG1 hypoxia inducible domain family member 1B)
- HNRNPAB (heterogeneous nuclear ribonucleoprotein A/B)
- HOXA11 (homeobox A11)
- HTR5A (5-hydroxytryptamine receptor 5A)
- IGF1R (insulin like growth factor 1 receptor)
- INTS9 (integrator complex subunit 9)
- ISYNA1 (inositol-3-phosphate synthase 1)
- ITCH (itchy E3 ubiquitin protein ligase)
- ITGB1 (integrin subunit beta 1)
- IVNS1ABP (influenza virus NS1A binding protein)
- JMJD7 (jumonji domain containing 7)
- JPT2 (Jupiter microtubule associated homolog 2)
- JUN (Jun proto-oncogene, AP-1 transcription factor subunit)
- KAT7 (lysine acetyltransferase 7)
- KDM4A (lysine demethylase 4A)
- KHDRBS3 (KH RNA binding domain containing, signal transduction associated 3)
- KIF2C (kinesin family member 2C)
- LONP2 (lon peptidase 2, peroxisomal)
- MAP2K2 (mitogen-activated protein kinase kinase 2)
- MEIS3P1 (Meis homeobox 3 pseudogene 1)
- MTHFD2 (methylenetetrahydrofolate dehydrogenase (NADP+ dependent) 2, methenyltetrahydrofolate cyclohydrolase)
- MTMR7 (myotubularin related protein 7)
- NABP1 (nucleic acid binding protein 1)
- NBR1 (NBR1 autophagy cargo receptor)
- NCR3 (natural cytotoxicity triggering receptor 3)
- NFATC3 (nuclear factor of activated T cells 3)
- NKAPD1 (NKAP domain containing 1)
- NOSIP (nitric oxide synthase interacting protein)
- NOX4 (NADPH oxidase 4)
- NR3C1 (nuclear receptor subfamily 3 group C member 1)
- NR4A1 (nuclear receptor subfamily 4 group A member 1)
- PACRG (parkin coregulated)
- PATJ (PATJ crumbs cell polarity complex component)
- PAX4 (paired box 4)
- PKP3 (plakophilin 3)
- PLCE1 (phospholipase C epsilon 1)
- PLS1 (plastin 1)
- PNMA2 (PNMA family member 2)
- PPIL2 (peptidylprolyl isomerase like 2)
- PRCP (prolylcarboxypeptidase)
- PRY (PTPN13 like Y-linked)
- PSIP1 (PC4 and SRSF1 interacting protein 1)
- PSMB8 (proteasome 20S subunit beta 8)
- PTK2B (protein tyrosine kinase 2 beta)
- PUDP (pseudouridine 5'-phosphatase)
- RAD50 (RAD50 double strand break repair protein)
- SLC27A3 (solute carrier family 27 member 3)
- SOX11 (SRY-box transcription factor 11)
- SPAG7 (sperm associated antigen 7)
- STIMATE (STIM activating enhancer)
- TAF1A (TATA-box binding protein associated factor, RNA polymerase I subunit A)
- TAFAZZIN (tafazzin, phospholipid-lysophospholipid transacylase)
- TANK (TRAF family member associated NFKB activator)
- TBC1D1 (TBC1 domain family member 1)
- TCP11L1 (t-complex 11 like 1)
- TKFC (triokinase and FMN cyclase)
- TLCD3A (TLC domain containing 3A)
- TMEM97 (transmembrane protein 97)
- TRAPPC3 (trafficking protein particle complex subunit 3)
- UBE2C (ubiquitin conjugating enzyme E2 C)
- UNC93B1 (unc-93B1 regulator of TLR signaling)
- VAV3 (vav guanine nucleotide exchange factor 3)
- VWA7 (von Willebrand factor A domain containing 7)
- WASHC3 (WASH complex subunit 3)
- WSB1 (WD repeat and SOCS box containing 1)
- WWC2 (WW and C2 domain containing 2)

Down-regulated or lower (103):
- ADAM3A (ADAM metallopeptidase domain 3A (pseudogene))
- ADAM5 (ADAM metallopeptidase domain 5 (pseudogene))
- AKR1C1 (aldo-keto reductase family 1 member C1)
- ALAD (aminolevulinate dehydratase)
- AMD1 (adenosylmethionine decarboxylase 1)
- ANXA5 (annexin A5)
- APOC4 (apolipoprotein C4)
- ASB1 (ankyrin repeat and SOCS box containing 1)
- ASGR2 (asialoglycoprotein receptor 2)
- ATG2B (autophagy related 2B)
- ATP6V1D (ATPase H+ transporting V1 subunit D)
- ATP7A (ATPase copper transporting alpha)
- BAD (BCL2 associated agonist of cell death)
- BCL2L1 (BCL2 like 1)
- BDH1 (3-hydroxybutyrate dehydrogenase 1)
- BECN1 (beclin 1)
- BMP1 (bone morphogenetic protein 1)
- BMP2K (BMP2 inducible kinase)
- BRCA2 (BRCA2 DNA repair associated)
- C2CD2 (C2 calcium dependent domain containing 2)
- CABIN1 (calcineurin binding protein 1)
- CACNB1 (calcium voltage-gated channel auxiliary subunit beta 1)
- CALM3 (calmodulin 3)
- CAPRIN2 (caprin family member 2)
- CD47 (CD47 molecule)
- CD86 (CD86 molecule)
- CDC14A (cell division cycle 14A)
- CDC42 (cell division cycle 42)
- CENPC (centromere protein C)
- CLIC4 (CLIC family member 4)
- CNIH1 (cornichon family member 1)
- COASY (Coenzyme A synthase)
- COL4A6 (collagen type IV alpha 6 chain)
- CRB1 (crumbs cell polarity complex component 1)
- CRISP3 (cysteine rich secretory protein 3)
- CRK (CRK proto-oncogene, adaptor protein)
- CRYBB1 (crystallin beta B1)
- CTAG2 (cancer/testis antigen 2)
- CYP2D6 (cytochrome P450 family 2 subfamily D member 6 (gene/pseudogene))
- DBN1 (drebrin 1)
- DDX19A (DEAD-box helicase 19A)
- DEGS1 (delta 4-desaturase, sphingolipid 1)
- DHRS2 (dehydrogenase/reductase 2)
- DLEC1 (DLEC1 cilia and flagella associated protein)
- DMAC2 (distal membrane arm assembly component 2)
- DNAJC4 (DnaJ heat shock protein family (Hsp40) member C4)
- DSCC1 (DNA replication and sister chromatid cohesion 1)
- DUSP3 (dual specificity phosphatase 3)
- EFNA4 (ephrin A4)
- ELF4 (E74 like ETS transcription factor 4)
- EML3 (EMAP like 3)
- EPRS1 (glutamyl-prolyl-tRNA synthetase 1)
- FHL1 (four and a half LIM domains 1)
- FOXG1 (forkhead box G1)
- FTH1 (ferritin heavy chain 1)
- GABBR1 (gamma-aminobutyric acid type B receptor subunit 1)
- GFI1B (growth factor independent 1B transcriptional repressor)
- GNA12 (G protein subunit alpha 12)
- GNB1 (G protein subunit beta 1)
- GRK3 (G protein-coupled receptor kinase 3)
- HFE (homeostatic iron regulator)
- HLA-DPA1 (major histocompatibility complex, class II, DP alpha 1)
- HROB (homologous recombination factor with OB-fold)
- IL6ST (interleukin 6 cytokine family signal transducer)
- ITCH (itchy E3 ubiquitin protein ligase)
- KCNK15 (potassium two pore domain channel subfamily K member 15)
- KDSR (3-ketodihydrosphingosine reductase)
- LINC00652 (long independently transcribed non-coding RNA 652)
- LMX1B (LIM homeobox transcription factor 1 beta)
- LPGAT1 (lysophosphatidylglycerol acyltransferase 1)
- LRRC41 (leucine rich repeat containing 41)
- LSR (lipolysis stimulated lipoprotein receptor)
- MTCL1 (microtubule crosslinking factor 1)
- MYL9 (myosin light chain 9)
- NHLRC2 (NHL repeat containing 2)
- NRAS (NRAS proto-oncogene, GTPase)
- NUP133 (nucleoporin 133)
- OPLAH (5-oxoprolinase, ATP-hydrolysing)
- OR10J1 (olfactory receptor family 10 subfamily J member 1)
- POU2F2 (POU class 2 homeobox 2)
- PPP1R13B (protein phosphatase 1 regulatory subunit 13B)
- PRKACA (protein kinase cAMP-activated catalytic subunit alpha)
- PSME2 (proteasome activator subunit 2)
- RAB27A (RAB27A, member RAS oncogene family)
- RPL39L (ribosomal protein L39 like)
- RXYLT1 (ribitol xylosyltransferase 1)
- SNTB2 (syntrophin beta 2)
- STAT5B (signal transducer and activator of transcription 5B)
- STX4 (syntaxin 4)
- TIMM17B (translocase of inner mitochondrial membrane 17B)
- TMEM242 (transmembrane protein 242)
- TPD52L2 (TPD52 like 2)
- UBE3B (ubiquitin protein ligase E3B)
- UBE3C (ubiquitin protein ligase E3C)
- WNT6 (Wnt family member 6)
- ZDHHC6 (zDHHC palmitoyltransferase 6)
- ZMYM2 (zinc finger MYM-type containing 2)
- ZNF79 (zinc finger protein 79)
- ZNHIT2 (zinc finger HIT-type containing 2)
- ZNHIT3 (zinc finger HIT-type containing 3)
- ZNHIT6 (zinc finger HIT-type containing 6)
- ZSCAN18 (zinc finger and SCAN domain containing 18)
- ZSCAN2 (zinc finger and SCAN domain containing 2)

Gene set: CPC008 PC3 24H-vu0418947-2-10.0
